CRCGN015_MCF10A_48H:L23
Homo sapiens, Harmonizome dataset Carcinogenome Chemical Perturbation Carcinogenicity Signatures

carbon-tetrachloride 32.77 um perturbation at 48 h in MCF10A (Carcinogenome)

Set type: small molecule perturbation
Association: gene-small molecule perturbation associations by differential expression of gene following small molecule perturbation
Measurement: gene expression by L1000 assay

Increased expression (3):
LSM6 EXOSC4 DRAP1

Decreased expression (7):
AKR7A2, PLS1, S100A8, AKR7A3, GRN, DHX8, CD24
